# Mitochondrial Arginase-2 Enhances Activated GSE139811 1

Organism: Mus musculus
Source: Enrichr library RNAseq Automatic GEO Signatures Mouse
Set type: genes differentially expressed between conditions of a GEO RNA-seq study

Up-regulated or higher (250):
Pik3ap1, Trav21-dv12, Gm7278, Ly6k, Spryd3, Npc1l1, Lrrk1, Ifi44, Dnaja4, Lilrb4a, Sntb1, Glud1, Rab20, Miga1, Amfr, Hopx, Prdm1, Gm15645, Mcoln2, Fndc3b, Nt5e, Pip4k2c, Nid1, Zcchc2, Enpp4,
Lratd2, Tmem163, Gm5970, S100a6, Trav14d-1, Rnf43, Pls1, Usp18, Il18r1, Gvin-ps2, Sp140l2, Rps6ka4, Zbtb7a, Ncf4, Wwc2, Klhl7, Prrc1, Snx10, Aim2, Dse, Iigp1c, Kif5c, Cobll1, Peds1, Klrc2,
Ckap4, Pld2, Ly6c1, Jun, Syne2, Ppfibp2, Txndc5, Atp8b4, Gzmm, Myo1g, Zbtb46, Uhmk1, Ms4a6d, Klf6, Klrc1, H2-Q6, Wfikkn2, Abhd5, Chd9, Csprs, Trav14d-2, Gm7609, Wscd2, Casp1, Trio,
Csf2rb, Casp4, H2-Q7, Ppm1j, Il1rl1, Nuak2, Rhoc, Rnf17, Serpina3g, Sp110-ps1, Rhob, Arl4d, Znfx1, Atp6v0a1, Tpbgl, Prkce, Runx2, Vasp, Ighv10-1, Ighv1-61, Lilrb4b, Ly6c2, Bcl3, Chst11, Cxcr3,
Mcpt8, Bmpr1a, Junb, Ggh, Stxbp5, Sdc3, Cul9, Gns, Sec24d, Apobr, Fam20a, Arsb, Tent5a, Cyp4v3, 9030624G23Rik, Apobec3, Zfp516, Ripk2, Cxcr5, Xlr3b, Bltp3b, Zfp988, Crim1, Igkv3-7, Rap2b,
Cep85, Trav14n-1, Il10rb, Trav14d-3-dv8, Sec24a, Ighv8-8, Glrp1, Pkd1l3, Prr5l, Plcg2, Tlr7, Eomes, Fasl, Gata2, Arl8a, Mx1, Xlr3a, Rtl6, F2r, Ighv1-7, Gm7993, Man1a, Sorl1, Ttc8, Snx15,
Vsig10l, Map3k8, Il18rap, St3gal6, Samd3, Slc16a2, Ier3, Efnb1, Bicdl1, Tasl, Crmp1, Nfic, Abtb2, BC035947, Itpripl2, Xlr, Espn, Trim30d, Ighv1-58, Hmgn3, Mocos, Gvin-ps4, Ccr5, Gm8935, Efhd2,
Zfp608, Apobec2, Hip1, Gnas, Ell2, Kcnk6, Il2rb, Me3, Rab32, Klhl21, Cables1, Ptpn12, Gvin2, Havcr2, Entpd1, Ccr2, Hipk2, Vopp1, Slc9a7, Ms4a4c, Rnf11, Pear1, Sos2, Jaml, Dennd5a,
Igkv8-19, Golim4, Tmem37, Ahr, F2rl2, Naip2, Ncf1, Hoxb4, Cgas, Gm5977, Pik3cb, Gsto1, Ust, Plek, Ly6a, Trav19, Ttc39c, App, St14, Adamts14, Bahd1, Unc5a, Tafa3, Trav14n-2, Igkv1-122,
Lysmd2, Ogfrl1, Ank, Cnrip1, Antxr2, Rhbdf2, Gm4841, Ddx43, Fgf13, Phf21b, Dock4, Il23r, Cdc42ep3, Ptpn21, Anxa2, Klrb1b, Zxdb, Gm4742, Chic1, Gvin1, Setbp1, Ighv1-15, Irf5, Sema6d, Asb2

Down-regulated or lower (249):
Lztfl1, Zfp932, Nit2, Btbd1, Xlr4a, Tmem181b-ps, Sall2, Churc1, Zfp422, Zfp1003, Nlgn3, Cep72, Rab33a, Zfp799, Trappc12, Strip2, Oxa1l, Epb41l5, Tmem181a, Zfp788, Axdnd1, Acaa2, Brdt, Zfp414, Scnn1a,
Lzts1, Plxnb1, Tspan6, Zfp35, Zfp575, Slc25a23, Rnf170, Gm16867, Nipsnap1, Myl6b, Pbx4, Zfp322a, Zfp229, Fam227a, Pgghg, Gm4924, Ap4s1, Galnt9, Gm12258, Ccnjl, Ccr4, Zfp286, Zfp882, Mettl26, Otos,
Tm7sf2, Pik3c2b, Csad, 1700010I14Rik, Inpp5f, Maoa, Nt5c3b, Rprd1a, Vangl2, Hdgfl3, Exog, Ift25, Tab1, Fuom, Ate1, Fbxw10, Zfp606, Arxes2, Cdk3, Snapc1, Gm3468, Taf1b, Morn1, Msh5, Plod2,
Hsbp1, Rbks, Nhsl1, Upf3b, Abhd10, Aqp11, H3f3a, Cacng4, Tcte2, Homer3, Zfp1006, Zfp637, Strn3, Xntrpc, Entpd4b, Kcnmb4, Zfp825, Zmym3, Mettl6, Dtd2, Gzf1, Tmem86b, Vezt, Hacl1, Rem2,
Zfp60, Laptm4b, Ccnb2-ps, Nnt, Camk4, Cldn34c1, Itgb1bp2, Gm4787, Map3k12, Klhdc8b, Golm2, Lima1, 2210418O10Rik, Ccdc22, Echs1, Oscp1, RP23-389K5.5, Igf2bp3, Tmem263, Loxl2, Ermard, Ralgps1, Ager, Nup210l, Renbp,
Zfp523, Adam4, Bkgd, Rnf34, Zfp607b, A430033K04Rik, Tnnt1, Ephb6, D5Ertd579e, Mtf2, Bhlhb9, Terf2, Ksr2, Zfp839, Zfp709, Msantd1, Reep1, Kif3a, Mamdc4, Smo, Ppp4r1l-ps, Lrtm3, Cep44, Rps7, Zfp433,
Tomm7, Entpd4, Dynlt1b, Brd7, Zfp873, Sirt4, Agl, Gtf2a2, Mterf2, Mid1, Lrrc28, Ldhd, Igf2bp2, Tmc4, Naxd, Edc3, Zfp125, 2810021J22Rik, Pxmp4, Kif3c, Zfp235, Cux2, Amer1, Btrc, Prickle1,
Cdc26, Spef1, Zfp947, Ccdc138, Ttc3, Rac3, Cbr4, Nipsnap2, Ptprf, Ccdc28b, Gnb4, Tppp3, Vamp1, Swap70, Dynlrb1, Hpcal1, Ralgps2, Pdzd4, Carf, Rabgap1, Cep57, Zfp101, Tia1, Fbxl2, Rhno1,
Colq, Sox5, Smarce1, Neu3, Acp2, Zfp940, Bnip5, Plcl1, Lrrc1, Gm11839, Ccdc39, Wwp2, Zfp40, Slc27a1, Abhd12b, Mpp4, Cep70, Atp6v1g1, Cstpp1, Ccl25, Rnf144a, Id3, Tmem120b, Rasl11b, Nelfcd,
Msh3, Ldhb, Phkb, Purg, Gm14403, Ypel2, Lmo4, Oaz1, Dmac2l, Gm4631, G2e3, Zfp820, 2810408A11Rik, Spred3, Thnsl2, Gpr83, Erich1, Slc36a4, Il17rb, Zfp946, Zfp39, Erdr1x, Drc10, Mccc2

Study: GSE139811
